gliquidone-6004
Homo sapiens, Harmonizome dataset CMAP Signatures of Differentially Expressed Genes for Small Molecules

Set type: small molecule perturbation
Association: gene-small molecule associations by differential expression of gene following small molecule perturbation
Measurement: gene expression by microarray

Increased expression (99):
SLC35C1, NTN1, HP, PDE3B, SDHD, VAV2, PLEKHF1, CCL17, LOC157562, MYCL, FAM182B, SH2D3A, WNT8B, FSHB, PTPRCAP, PIN1P1, FANCA, GPLD1, PTK6, CLIC5, MYBPC3, TRIM3, CXCL8, CYP3A5, PHOX2A,
TMEM120B, FAM135A, NTS, AP5Z1, DRD2, CUL2, C11orf16, DNAJC6, OGA, HOXC5, SPIB, ARNT, MSI1, GRK2, PAX2, SH3BP2, PWAR5, TMOD1, TLK1, MRPS18C, WHRN, RNF122, GBP1, TRMT44, SIGLEC6,
CD58, CHM, HOXB3, ST3GAL6, ODAD2, WLS, AGFG2, LTBP4, TGFBR1, PAX6, LOXL2, TRIM21, UCHL1, RB1, CEACAM5, ATXN2L, DNAJB12, GNG7, NEIL1, H2AC4, UTP14A, PLAAT4, FUT7, FHIT, PDIA2,
IGFBP7, FUT6, EPHX2, PCDH12, BCAT1, SEL1L, INKA2, SGSM3, KDM8, BTBD7, MYL4, TBL2, PRKCA, SUGP1, ACHE, TM4SF1, PADI1, RHBDD3, VAMP2, VPS13B, PRDM14, VHL, STAG3L4, TBC1D8

Decreased expression (98):
- ACSL4 (acyl-CoA synthetase long chain family member 4)
- ADAM23 (ADAM metallopeptidase domain 23)
- AGPAT3 (1-acylglycerol-3-phosphate O-acyltransferase 3)
- ANKZF1 (ankyrin repeat and zinc finger peptidyl tRNA hydrolase 1)
- ARC (activity regulated cytoskeleton associated protein)
- ARRB1 (arrestin beta 1)
- ASPHD1 (aspartate beta-hydroxylase domain containing 1)
- B4GALT2 (beta-1,4-galactosyltransferase 2)
- BGLAP (bone gamma-carboxyglutamate protein)
- CAPN5 (calpain 5)
- CARTPT (CART prepropeptide)
- CCNE1 (cyclin E1)
- CHKB (choline kinase beta)
- CLDN15 (claudin 15)
- CNGB3 (cyclic nucleotide gated channel subunit beta 3)
- CORO1A (coronin 1A)
- CRYBB2P1 (crystallin beta B2 pseudogene 1)
- CYP2B7P (cytochrome P450 family 2 subfamily B member 7, pseudogene)
- DGAT1 (diacylglycerol O-acyltransferase 1)
- ERN2 (endoplasmic reticulum to nucleus signaling 2)
- FAAP100 (FA core complex associated protein 100)
- FAM120C (family with sequence similarity 120 member C)
- FGL1 (fibrinogen like 1)
- FILIP1L (filamin A interacting protein 1 like)
- GABRA2 (gamma-aminobutyric acid type A receptor subunit alpha2)
- GBP2 (guanylate binding protein 2)
- GPATCH2L (G-patch domain containing 2 like)
- H2BC15 (H2B clustered histone 15)
- HOXA4 (homeobox A4)
- HYI (hydroxypyruvate isomerase (putative))
- IDI2-AS1 (IDI2 antisense RNA 1)
- IFI6 (interferon alpha inducible protein 6)
- IFITM1 (interferon induced transmembrane protein 1)
- IRF2 (interferon regulatory factor 2)
- ITGA5 (integrin subunit alpha 5)
- JHY (junctional cadherin complex regulator)
- KANSL1L (KAT8 regulatory NSL complex subunit 1 like)
- KPTN (kaptin, actin binding protein)
- LOC202181
- LPXN (leupaxin)
- LRCH1 (leucine rich repeats and calponin homology domain containing 1)
- LRRC8E (leucine rich repeat containing 8 VRAC subunit E)
- LTBP2 (latent transforming growth factor beta binding protein 2)
- MANBA (mannosidase beta)
- MEIS1 (Meis homeobox 1)
- MRAS (muscle RAS oncogene homolog)
- MTCL1 (microtubule crosslinking factor 1)
- NDE1 (nudE neurodevelopment protein 1)
- NR1H2 (nuclear receptor subfamily 1 group H member 2)
- NXPH4 (neurexophilin 4)
- ONECUT2 (one cut homeobox 2)
- OPA3 (outer mitochondrial membrane lipid metabolism regulator OPA3)
- PAFAH1B2 (platelet activating factor acetylhydrolase 1b catalytic subunit 2)
- PCOTH (prostate and testis expressed opposite C1QTNF9B and MIPEP)
- PCSK7 (proprotein convertase subtilisin/kexin type 7)
- PDE6C (phosphodiesterase 6C)
- PHLPP1 (PH domain and leucine rich repeat protein phosphatase 1)
- PLA2G3 (phospholipase A2 group III)
- PLCB3 (phospholipase C beta 3)
- POLH (DNA polymerase eta)
- PROCR (protein C receptor)
- PRODH (proline dehydrogenase 1)
- PTPRS (protein tyrosine phosphatase receptor type S)
- RANBP17 (RAN binding protein 17)
- REM1 (RRAD and GEM like GTPase 1)
- RHPN1-AS1 (RHPN1 antisense RNA 1)
- RIGI (RNA sensor RIG-I)
- RIN1 (Ras and Rab interactor 1)
- RNASE2 (ribonuclease A family member 2)
- RNPEPL1 (arginyl aminopeptidase like 1)
- RPH3AL (rabphilin 3A like (without C2 domains))
- SLC22A14 (solute carrier family 22 member 14)
- SLC26A2 (solute carrier family 26 member 2)
- SLC9A1 (solute carrier family 9 member A1)
- SND1-IT1 (SND1 intronic transcript 1)
- SP1 (Sp1 transcription factor)
- SPRR2B (small proline rich protein 2B)
- SREK1IP1 (SREK1 interacting protein 1)
- STXBP2 (syntaxin binding protein 2)
- TLR5 (toll like receptor 5)
- TMEM183A (transmembrane protein 183A)
- TMEM212 (transmembrane protein 212)
- TMEM51 (transmembrane protein 51)
- TMEM62 (transmembrane protein 62)
- TRMT9B (tRNA methyltransferase 9B (putative))
- TTBK2 (tau tubulin kinase 2)
- TUBA3C (tubulin alpha 3c)
- UPK2 (uroplakin 2)
- UPP1 (uridine phosphorylase 1)
- VCPIP1 (valosin containing protein interacting protein 1)
- VNN2 (vanin 2)
- WDR62 (WD repeat domain 62)
- XK (X-linked Kx blood group antigen, Kell and VPS13A binding protein)
- ZBED1 (zinc finger BED-type containing 1)
- ZBTB22 (zinc finger and BTB domain containing 22)
- ZFP37 (ZFP37 zinc finger protein)
- ZNF573 (zinc finger protein 573)
- ZNF711 (ZFX family zinc finger ZNF711)
